LJP005 MCF10A 3H-radicicol-1.11
Homo sapiens, Enrichr library LINCS L1000 Chem Pert

Set type: genes differentially expressed after treatment with a drug or compound
Resource: https://clue.io/

Up-regulated or higher (50):
AKR1B10 AKR1C1 AKR1C2 AKR1C3 BAG3 BAMBI CACYBP CD40 CES1 DEFB1 DNAJB1 DNAJB2 DNAJB4 DNTT FTH1 GCLM HLA-DQA1 HLA-DQB1 HMOX1 HSPA1A HSPA2 HSPA6 HSPA8 HSPB1 HSPH1
IER5 IGKV4-1 JMJD6 KIF14 MAGEA6 ME1 MLLT11 MMP7 MZB1 OXTR P4HA2 PIR POU2AF1 PPP1R3C QPRT SCUBE2 SERPINH1 SLC2A10 SLC7A11 SPR SQSTM1 TMEM45A TSPAN13 TSPAN7 UCP2

Down-regulated or lower (77):
- ADIPOQ (adiponectin, C1Q and collagen domain containing)
- ADO (2-aminoethanethiol dioxygenase)
- ADORA2B (adenosine A2b receptor)
- ADRB2 (adrenoceptor beta 2)
- ALDH1A3 (aldehyde dehydrogenase 1 family member A3)
- APOLD1 (apolipoprotein L domain containing 1)
- AREG (amphiregulin)
- BASP1 (brain abundant membrane attached signal protein 1)
- CCN3 (cellular communication network factor 3)
- CCND2 (cyclin D2)
- CRYBG1 (crystallin beta-gamma domain containing 1)
- CST7 (cystatin F)
- CSTA (cystatin A)
- CTSG (cathepsin G)
- DDIT4 (DNA damage inducible transcript 4)
- DKK1 (dickkopf Wnt signaling pathway inhibitor 1)
- DUSP6 (dual specificity phosphatase 6)
- EGR1 (early growth response 1)
- EGR2 (early growth response 2)
- EGR3 (early growth response 3)
- ELANE (elastase, neutrophil expressed)
- EMP1 (epithelial membrane protein 1)
- EREG (epiregulin)
- F13A1 (coagulation factor XIII A chain)
- F3 (coagulation factor III, tissue factor)
- FABP4 (fatty acid binding protein 4)
- FGF9 (fibroblast growth factor 9)
- FOSB (FosB proto-oncogene, AP-1 transcription factor subunit)
- FOSL1 (FOS like 1, AP-1 transcription factor subunit)
- FST (follistatin)
- GADD45A (growth arrest and DNA damage inducible alpha)
- GAS1 (growth arrest specific 1)
- HBB (hemoglobin subunit beta)
- HES1 (hes family bHLH transcription factor 1)
- HMGA2 (high mobility group AT-hook 2)
- IER3 (immediate early response 3)
- IGFBP2 (insulin like growth factor binding protein 2)
- IRS2 (insulin receptor substrate 2)
- JADE2 (jade family PHD finger 2)
- JAG1 (jagged canonical Notch ligand 1)
- JUNB (JunB proto-oncogene, AP-1 transcription factor subunit)
- LIF (LIF interleukin 6 family cytokine)
- MAFF (MAF bZIP transcription factor F)
- MICAL2 (microtubule associated monooxygenase, calponin and LIM domain containing 2)
- MT1E (metallothionein 1E)
- MT1X (metallothionein 1X)
- MT2A (metallothionein 2A)
- MYC (MYC proto-oncogene, bHLH transcription factor)
- NFIB (nuclear factor I B)
- NFIL3 (nuclear factor, interleukin 3 regulated)
- NFKBIA (NFKB inhibitor alpha)
- NR4A2 (nuclear receptor subfamily 4 group A member 2)
- NR4A3 (nuclear receptor subfamily 4 group A member 3)
- PDE4D (phosphodiesterase 4D)
- PDLIM5 (PDZ and LIM domain 5)
- PEG10 (paternally expressed 10)
- PHLDA1 (pleckstrin homology like domain family A member 1)
- PLAT (plasminogen activator, tissue type)
- PLAU (plasminogen activator, urokinase)
- PTGDS (prostaglandin D2 synthase)
- RGCC (regulator of cell cycle)
- RNASE3 (ribonuclease A family member 3)
- SCG2 (secretogranin II)
- SFRP1 (secreted frizzled related protein 1)
- SIK1 (salt inducible kinase 1)
- SNAP25 (synaptosome associated protein 25)
- SOX9 (SRY-box transcription factor 9)
- SPRY2 (sprouty RTK signaling antagonist 2)
- TFPI2 (tissue factor pathway inhibitor 2)
- TFRC (transferrin receptor)
- TGFBR2 (transforming growth factor beta receptor 2)
- TGFBR3 (transforming growth factor beta receptor 3)
- TIPARP (TCDD inducible poly(ADP-ribose) polymerase)
- TSC22D3 (TSC22 domain family member 3)
- VSNL1 (visinin like 1)
- ZDHHC6 (zDHHC palmitoyltransferase 6)
- ZFP36 (ZFP36 zinc finger CCCH-type)
